Organism: Homo sapiens
Source: Enrichr library LINCS L1000 Chem Pert
Set type: genes differentially expressed after treatment with a drug or compound
Resource: https://clue.io/

Up-regulated or higher (30):
- ABCC6 (ATP binding cassette subfamily C member 6)
- ADCK2 (aarF domain containing kinase 2)
- ADIPOR1 (adiponectin receptor 1)
- AHCYL2 (adenosylhomocysteinase like 2)
- APOOL (apolipoprotein O like)
- ARHGAP33 (Rho GTPase activating protein 33)
- ATXN2L (ataxin 2 like)
- BRD3OS (BRD3 opposite strand)
- C2CD2L (C2CD2 like)
- CA4 (carbonic anhydrase 4)
- CACTIN (cactin, spliceosome C complex subunit)
- CAPN6 (calpain 6)
- CD82 (CD82 molecule)
- CDK10 (cyclin dependent kinase 10)
- CDKN2A (cyclin dependent kinase inhibitor 2A)
- DMAC2 (distal membrane arm assembly component 2)
- DR1 (down-regulator of transcription 1)
- ERBB3 (erb-b2 receptor tyrosine kinase 3)
- FBP2 (fructose-bisphosphatase 2)
- ITGA4 (integrin subunit alpha 4)
- ITSN1 (intersectin 1)
- KLHL35 (kelch like family member 35)
- LIMCH1 (LIM and calponin homology domains 1)
- MCOLN1 (mucolipin TRP cation channel 1)
- MELK (maternal embryonic leucine zipper kinase)
- PIK3R3 (phosphoinositide-3-kinase regulatory subunit 3)
- PRAMEF11 (PRAME family member 11)
- PROS1 (protein S)
- QKI (QKI, KH domain containing RNA binding)
- TCF20 (transcription factor 20)

Down-regulated or lower (100):
AASDHPPT ACVR1 ALDH9A1 ALDOA ALPK1 AMIGO2 AMPD1 ANKRD12 ANXA11 APBB2 APEH ARRB2 ASGR1 ATP2B2 B3GALT1 BCKDK BCR BIRC3 BNC2 BTBD3 CASKIN2 CCDC81 CCL5 CCZ1 CD40
CD81 CDC14A CDHR1 CDK1 CGREF1 CIAO3 CLEC1B CLN3 CRBN DEGS1 DNAJC6 DNASE2 DUSP4 EDN1 EMX1 EP300 EPRS1 ERAP1 ERC2 ERGIC3 GFAP GNG5 HADHB HEMK1 HLA-DMA
HLF IFT81 ISL1 ITCH JPT2 KDR KIF17 LHCGR LINC00472 LINC01565 LOC339290 LOC644450 MNAT1 MRPS16 MSH6 MTCL1 NOC2L NQO2 NUP133 OGT OPLAH PLXDC1 PLXNA1 POLD4 PPP1R12B
PPP1R14B PTGDR PTGES RAB21 RAP1GAP RFC2 RFPL2 RPAP1 RPL18 RRN3 SIKE1 SLC19A4P SLC22A1 SLC27A3 SLC30A10 SLC3A2 SMNDC1 SPN SSTR3 STAT5B TMEM258 TMEM267 TUBB6 USP14 ZDHHC6

Gene set: CPC018 PHH 24H-trichostatin a-10.0
